CPC012 A375 6H-BRD-K16290432-10.0
Homo sapiens, Enrichr library LINCS L1000 Chem Pert

Set type: genes differentially expressed after treatment with a drug or compound
Resource: https://clue.io/

Up-regulated or higher (31):
- ADH5 (alcohol dehydrogenase 5 (class III), chi polypeptide)
- CCL25 (C-C motif chemokine ligand 25)
- C5 (complement C5)
- MNAT1 (MNAT1 component of CDK activating kinase)
- ADCY2 (adenylate cyclase 2)
- DYNC2LI1 (dynein cytoplasmic 2 light intermediate chain 1)
- HSD17B11 (hydroxysteroid 17-beta dehydrogenase 11)
- SMNDC1 (survival motor neuron domain containing 1)
- HEMK1 (HemK methyltransferase 1, mitochondrial release factors N(5)-glutamine)
- TFDP1 (transcription factor Dp-1)
- COL8A2 (collagen type VIII alpha 2 chain)
- C2CD5 (C2 calcium dependent domain containing 5)
- DNAH9 (dynein axonemal heavy chain 9)
- UBE2C (ubiquitin conjugating enzyme E2 C)
- SLC27A3 (solute carrier family 27 member 3)
- GRID2 (glutamate ionotropic receptor delta type subunit 2)
- FBXL12 (F-box and leucine rich repeat protein 12)
- ARID5A (AT-rich interaction domain 5A)
- DCAF10 (DDB1 and CUL4 associated factor 10)
- JUN (Jun proto-oncogene, AP-1 transcription factor subunit)
- CDHR1 (cadherin related family member 1)
- PTK2B (protein tyrosine kinase 2 beta)
- SMC1A (structural maintenance of chromosomes 1A)
- CPA4 (carboxypeptidase A4)
- EPOR (erythropoietin receptor)
- GPER1 (G protein-coupled estrogen receptor 1)
- CDH3 (cadherin 3)
- DEPDC1 (DEP domain containing 1)
- ERLIN1 (ER lipid raft associated 1)
- MAIP1 (matrix AAA peptidase interacting protein 1)
- ASRGL1 (asparaginase and isoaspartyl peptidase 1)

Down-regulated or lower (4):
- EHD2 (EH domain containing 2)
- EPS15 (epidermal growth factor receptor pathway substrate 15)
- LDHC (lactate dehydrogenase C)
- RPN1 (ribophorin I)
